# Down-regulated Genes In Htt-null mESCs GSE92905

Organism: Homo sapiens
Source: Enrichr library HDSigDB Human 2021
Set type: gene signatures collected for Huntington's disease research
Resource: https://www.hdinhd.org/

Genes (79):
- FBXO2 (F-box protein 2)
- HMGA1 (high mobility group AT-hook 1)
- ANXA2 (annexin A2)
- IVNS1ABP (influenza virus NS1A binding protein)
- H2BC4 (H2B clustered histone 4)
- NABP1 (nucleic acid binding protein 1)
- TRH (thyrotropin releasing hormone)
- AMD1 (adenosylmethionine decarboxylase 1)
- SLC47A1 (solute carrier family 47 member 1)
- COL4A1 (collagen type IV alpha 1 chain)
- MYOF (myoferlin)
- SLC1A3 (solute carrier family 1 member 3)
- ANXA3 (annexin A3)
- H2AC4 (H2A clustered histone 4)
- TMEM64 (transmembrane protein 64)
- H3C14 (H3 clustered histone 14)
- HCK (HCK proto-oncogene, Src family tyrosine kinase)
- SNRPA1 (small nuclear ribonucleoprotein polypeptide A')
- UPP1 (uridine phosphorylase 1)
- H3C13 (H3 clustered histone 13)
- H2BC11 (H2B clustered histone 11)
- EPAS1 (endothelial PAS domain protein 1)
- COTL1 (coactosin like F-actin binding protein 1)
- ENO1 (enolase 1)
- KHDC3L (KH domain containing 3 like, subcortical maternal complex member)
- FABP5P3 (fatty acid binding protein 5 pseudogene 3)
- EPHA4 (EPH receptor A4)
- H2BC13 (H2B clustered histone 13)
- WDFY1 (WD repeat and FYVE domain containing 1)
- H3C2 (H3 clustered histone 2)
- ANXA2P2 (annexin A2 pseudogene 2)
- LARS2 (leucyl-tRNA synthetase 2, mitochondrial)
- SUCLG2 (succinate-CoA ligase GDP-forming subunit beta)
- MAOA (monoamine oxidase A)
- OBSL1 (obscurin like cytoskeletal adaptor 1)
- STMN2 (stathmin 2)
- H2BC8 (H2B clustered histone 8)
- HNF4A (hepatocyte nuclear factor 4 alpha)
- DARS2 (aspartyl-tRNA synthetase 2, mitochondrial)
- PTTG1 (PTTG1 regulator of sister chromatid separation, securin)
- GNB4 (G protein subunit beta 4)
- DYNLT1 (dynein light chain Tctex-type 1)
- ATP10D (ATPase phospholipid transporting 10D (putative))
- FTL (ferritin light chain)
- PTTG2 (pituitary tumor-transforming 2)
- LRRK2 (leucine rich repeat kinase 2)
- ERAS (ES cell expressed Ras)
- SLC47A2 (solute carrier family 47 member 2)
- NEK3 (NIMA related kinase 3)
- H2AC12 (H2A clustered histone 12)
- DYSF (dysferlin)
- LIX1 (limb and CNS expressed 1)
- FUNDC1 (FUN14 domain containing 1)
- POLI (DNA polymerase iota)
- KPNA2 (karyopherin subunit alpha 2)
- H3C15 (H3 clustered histone 15)
- H2AC8 (H2A clustered histone 8)
- H2BC7 (H2B clustered histone 7)
- TCL1A (TCL1 family AKT coactivator A)
- PDGFRB (platelet derived growth factor receptor beta)
- S100A10 (S100 calcium binding protein A10)
- ZFP42 (ZFP42 zinc finger protein)
- TTC27 (tetratricopeptide repeat domain 27)
- LIPH (lipase H)
- ERMARD (ER membrane associated RNA degradation)
- PCNA (proliferating cell nuclear antigen)
- SHFL (shiftless antiviral inhibitor of ribosomal frameshifting)
- ADAM23 (ADAM metallopeptidase domain 23)
- H2BC6 (H2B clustered histone 6)
- H2BC10 (H2B clustered histone 10)
- SFMBT2 (Scm like with four mbt domains 2)
- H2BC5 (H2B clustered histone 5)
- HTT (huntingtin)
- PTTG3P (pituitary tumor-transforming 3, pseudogene)
- H2BC21 (H2B clustered histone 21)
- SFRP4 (secreted frizzled related protein 4)
- OTX2 (orthodenticle homeobox 2)
- FABP5 (fatty acid binding protein 5)
- INPP5D (inositol polyphosphate-5-phosphatase D)

Study: GSE92905
